Gene list: NPPC
Species: Homo sapiens
Database: Harmonizome dataset CM4AI KOLF21J CRISPRi Gene Perturbation Atlas
Description: natriuretic peptide C. The protein encoded by this gene is proteolytically processed to form a secreted hormone of the natriuretic peptide family. The encoded hormone regulates the growth and differentiation of cartilaginous growth plate chondrocytes and may also be vasoactive and natriuretic. [provided by RefSeq, Sep 2011] (NCBI Entrez Gene Database, 4880)
Set type: gene perturbation
Association: gene-gene perturbation associations by differential expression of gene A following perturbation of gene B
Measurement: gene expression by RNA-seq

Increased expression (261):
UPK3A, CASP5, RIMBP2, DDN, PCDHGB3, AZGP1, ZBTB42, SLC22A13, CACNA1F, GYPB, GIMAP8, GCKR, OR2B6, HES3, HES7, UPK3B, CD6, TSHB, MYBPHL, ZSCAN5B, SLC26A1, DUXB, MC4R, PRSS41, NDST4,
PCDHB6, POSTN, SFTPB, NOTUM, LRRIQ4, NCCRP1, PTK6, MYO1G, TSHZ1, CPLX4, CHRNB3, RNF39, THEMIS, SLC22A9, IL18R1, SYCE3, MEIKIN, DLX4, GUCY2F, GUCY2D, PTGER4, DEFB124, GNAT3, LCN15, RGPD3,
SLC28A3, KCNE2, CD68, CRH, TMEM132C, COXFA4L3, TLE7, ELOVL3, KRT80, PKD2L1, TMPRSS7, FOXC2, TMEM190, WNT16, RTL1, MAGIX, HTR3C, STING1, TMEM275, CPHXL2, FAM90A12, DRC5, SPATA31F1, LY6S, SPMAP2,
LITAFD, NOTCH2NLB, LOC124902436, SMIM35, FNDC11, G6PC1, LTB, LRRC73, PLEK2, TNFSF13B, ARL5C, MAP1LC3C, PTPRH, PRB3, PRB2, OAS3, ANGPT4, KLHL35, NTRK2, SIX3, CLDN9, CLDN2, AGT, TAS1R1, ARMC12,
FGFBP2, OR2D2, UTS2, CELA2A, SPDYC, SH3TC1, OVOL3, OR2AT4, CLIP4, TMPRSS11D, FAM9B, PGR, LRRC46, NANOGNB, KCNK9, ZNF835, CRYBA1, SUPT20HL1, OCM, OPRK1, PALMD, MAGEA2B, RPA4, CA5A, LRRC43,
VAV1, PLA2G4E, PHOSPHO1, CLEC7A, APOB, CDH17, CTXN2, PTPN20, DYDC1, POU1F1, SLC6A17, ANKS4B, CD53, MAB21L3, KCTD20, CRHR1, DRD3, TAS2R50, P2RX3, SCML4, LCNL1, NXNL1, MAP3K11, CCL27, VNN2,
CRYBB3, RNF128, CYP2A6, PCDHGA7, FGF4, UPB1, GPRC5D, MSANTD1, MEPE, SDSL, FRMPD1, CLCNKB, CIB4, GBX2, LMX1B, WNT4, PRSS21, R3HDML, RDH16, ASCL5, SYT5, NLRP3, KIF12, SMPD1, SYTL2,
AOC3, ADGRF5, TBC1D28, STMND1, SUN3, NUTM2D, SHOX, ECM1, EFCC1, ORM2, MST1, PLA2G2C, CD8B, TAS2R46, IGIP, ITPKA, RNF224, FOSB, SLC25A34, CD36, RAB24, PPP1CA, SLC22A8, GTF2E2, TAF3,
CD40, NBPF26, NRP2, TRIM27, ATP6V1A, CCT3, WIF1, MCM5, WDR24, RANBP1, TMEM37, ARHGEF16, ANGPT2, ACTR3, NUTF2, CSRP2, NHLRC1, TSEN54, FREM1, C3orf18, CCDC73, CYBB, SUMO2, TNFRSF19, SELENOV,
DDB1, ACTC1, GRK5, STARD3NL, FBXW5, FBXW11, ACTN4, NAB2, ATP5MG, PLCD1, SETD1B, CTSO, STRADA, SPOPL, ANKAR, PRH1, CSTF1, XKR6, DENND1B, TGFB1I1, EI24, MX1, ZMYM3, GON7, ZFAND4,
PIP4P2, NALF1, PLEKHB2, TRAPPC5, TACR1, TIA1, MCFD2, CHD9NB, FBXO45, MTRFR, RPS6KB1

Decreased expression (143):
ATG9B NLRC4 LRTM3 KLHL32 SYCP2 GCOM1 MAP3K19 VSIG10L PINK1 SCARA5 RASSF10 BMP5 EPPIN RGPD5 MAGEA4 ASAH2 SEC31B ARGFX CD1D PAQR6 NTSR1 KPNA7 HSF5 GYPE SLC16A6
ZFP30 PRPH2 NT5C1B HCST TNFSF4 ADAP1 ERVV-2 HJV TMEM121B CSAG3 CYP27B1 HCLS1 ANKFN1 SHISA8 SEC14L6 TAF6L SNAP25 COL9A2 GLIPR1L1 CFAP52 GNS VKORC1L1 RPGRIP1L GPR18 IQUB
SNRNP35 LSM2 OARD1 SLC14A2 ZNF397 IL13RA1 PCDHGA5 EMP3 PET100 B3GALT6 ACTL6B EFNA1 KISS1R TNN RNASEK SNAPC2 TEC PNO1 LSM6 NUDT13 MXD1 CRIP2 SCCPDH ZCCHC4 LRRC66
LPIN3 DPH1 ULK1 ARL9 ADAM20 TMEM213 TRAF1 NPB NLRP1 SRM MYO1E DAG1 YBEY CCDC71 STEEP1 FGF23 RRBP1 NEBL SURF4 RREB1 SMIM13 GALNT16 SRGAP2B MAD2L1BP C1orf21
TMEM242 HSDL2 VEPH1 SRPK2 CCDC117 ARL6IP5 FASTKD1 GALK2 BMPR1B EPRS1 STXBP4 ETFBKMT MAFB MED29 PREX2 GUCA1B RRAS2 PTDSS1 CDH12 CSTF2 BTBD9 NET1 ATG4B PHF13 FHL1
ZNF273 ERCC6L2 POLRMT LIPT1 RRP8 SBNO1 CDV3 UBE2E2 ABAT ZNF649 UVRAG EDEM2 RBM4B SLC16A4 TTC27 ZSWIM9 STC1 GHR
